CPC004 VCAP 24H-brompheniramine maleate-10.0
Homo sapiens, Enrichr library LINCS L1000 Chem Pert

Set type: genes differentially expressed after treatment with a drug or compound
Resource: https://clue.io/

Up-regulated or higher (8):
- CTBP2 (C-terminal binding protein 2)
- HTR3A (5-hydroxytryptamine receptor 3A)
- ITGA5 (integrin subunit alpha 5)
- L1CAM (L1 cell adhesion molecule)
- PTPRC (protein tyrosine phosphatase receptor type C)
- TALDO1 (transaldolase 1)
- TANC2 (tetratricopeptide repeat, ankyrin repeat and coiled-coil containing 2)
- TCP10L3 (t-complex 10 like 3 (pseudogene))

Down-regulated or lower (10):
- AGRN (agrin)
- AMPH (amphiphysin)
- ANKRD2 (ankyrin repeat domain 2)
- DSN1 (DSN1 component of MIS12 kinetochore complex)
- OXCT1 (3-oxoacid CoA-transferase 1)
- TIMM17B (translocase of inner mitochondrial membrane 17B)
- TIMM9 (translocase of inner mitochondrial membrane 9)
- TXNDC9 (thioredoxin domain containing 9)
- ZNF862 (zinc finger protein 862)
- ZNF91 (zinc finger protein 91)
